LJP006 MDAMB231 24H-radicicol-10
Homo sapiens, Enrichr library LINCS L1000 Chem Pert

Set type: genes differentially expressed after treatment with a drug or compound
Resource: https://clue.io/

Up-regulated or higher (96):
- ABCB6 (ATP binding cassette subfamily B member 6 (LAN blood group))
- ABCC4 (ATP binding cassette subfamily C member 4 (PEL blood group))
- ABHD4 (abhydrolase domain containing 4, N-acyl phospholipase B)
- ACSL1 (acyl-CoA synthetase long chain family member 1)
- ACSL3 (acyl-CoA synthetase long chain family member 3)
- ADGRG2 (adhesion G protein-coupled receptor G2)
- ADI1 (acireductone dioxygenase 1)
- AHSA1 (activator of HSP90 ATPase activity 1)
- AKAP8L (A-kinase anchoring protein 8 like)
- AKR1C1 (aldo-keto reductase family 1 member C1)
- AKR1C2 (aldo-keto reductase family 1 member C2)
- APPBP2 (amyloid beta precursor protein binding protein 2)
- ARID4B (AT-rich interaction domain 4B)
- ATG12 (autophagy related 12)
- BPTF (bromodomain PHD finger transcription factor)
- BRD2 (bromodomain containing 2)
- CCL8 (C-C motif chemokine ligand 8)
- CES1 (carboxylesterase 1)
- CHORDC1 (cysteine and histidine rich domain containing 1)
- CLU (clusterin)
- CREB1 (cAMP responsive element binding protein 1)
- CRISPLD2 (cysteine rich secretory protein LCCL domain containing 2)
- CTSL (cathepsin L)
- CXCL3 (C-X-C motif chemokine ligand 3)
- CXCL5 (C-X-C motif chemokine ligand 5)
- DDIT3 (DNA damage inducible transcript 3)
- DHRS2 (dehydrogenase/reductase 2)
- DNAJA1 (DnaJ heat shock protein family (Hsp40) member A1)
- DNAJB1 (DnaJ heat shock protein family (Hsp40) member B1)
- DNAJB2 (DnaJ heat shock protein family (Hsp40) member B2)
- DNTTIP2 (deoxynucleotidyltransferase terminal interacting protein 2)
- EIF5 (eukaryotic translation initiation factor 5)
- ENPP2 (ectonucleotide pyrophosphatase/phosphodiesterase 2)
- FAM117A (family with sequence similarity 117 member A)
- FGF13 (fibroblast growth factor 13)
- FTH1 (ferritin heavy chain 1)
- GABARAPL1 (GABA type A receptor associated protein like 1)
- GADD45A (growth arrest and DNA damage inducible alpha)
- GCLM (glutamate-cysteine ligase modifier subunit)
- GLA (galactosidase alpha)
- GUCY1A1 (guanylate cyclase 1 soluble subunit alpha 1)
- HIC2 (HIC ZBTB transcriptional repressor 2)
- HMGCR (3-hydroxy-3-methylglutaryl-CoA reductase)
- HMGCS1 (3-hydroxy-3-methylglutaryl-CoA synthase 1)
- HMOX1 (heme oxygenase 1)
- HOXA1 (homeobox A1)
- HSPA13 (heat shock protein family A (Hsp70) member 13)
- HSPA5 (heat shock protein family A (Hsp70) member 5)
- HSPA8 (heat shock protein family A (Hsp70) member 8)
- HSPB8 (heat shock protein family B (small) member 8)
- HSPD1 (heat shock protein family D (Hsp60) member 1)
- HSPH1 (heat shock protein family H (Hsp110) member 1)
- HYOU1 (hypoxia up-regulated 1)
- IDI1 (isopentenyl-diphosphate delta isomerase 1)
- IGF2BP3 (insulin like growth factor 2 mRNA binding protein 3)
- IGHMBP2 (immunoglobulin mu DNA binding protein 2)
- IKZF1 (IKAROS family zinc finger 1)
- IL6R (interleukin 6 receptor)
- JMJD6 (jumonji domain containing 6, arginine demethylase and lysine hydroxylase)
- KPNA2 (karyopherin subunit alpha 2)
- KRAS (KRas proto-oncogene, GTPase)
- LPIN1 (lipin 1)
- MAGEB2 (MAGE family member B2)
- MAP1LC3B (microtubule associated protein 1 light chain 3 beta)
- ME1 (malic enzyme 1)
- MIR22HG (MIR22 host gene)
- MLLT11 (MLLT11 transcription factor 7 cofactor)
- MSMO1 (methylsterol monooxygenase 1)
- MZB1 (marginal zone B and B1 cell specific protein)
- NEFL (neurofilament light chain)
- NEU1 (neuraminidase 1)
- NXF1 (nuclear RNA export factor 1)
- P4HA2 (prolyl 4-hydroxylase subunit alpha 2)
- PIK3R3 (phosphoinositide-3-kinase regulatory subunit 3)
- PSMD12 (proteasome 26S subunit, non-ATPase 12)
- RAPGEF2 (Rap guanine nucleotide exchange factor 2)
- RRAGC (Ras related GTP binding C)
- RSRP1 (arginine and serine rich protein 1)
- RYBP (RING1 and YY1 binding protein)
- SC5D (sterol-C5-desaturase)
- SCD (stearoyl-CoA desaturase)
- SELE (selectin E)
- SERPINH1 (serpin family H member 1)
- SH3BP5 (SH3 domain binding protein 5)
- SLC16A1 (solute carrier family 16 member 1)
- SLC16A7 (solute carrier family 16 member 7)
- SLC7A11 (solute carrier family 7 member 11)
- SQLE (squalene epoxidase)
- SQSTM1 (sequestosome 1)
- TARP (TCR gamma alternate reading frame protein)
- TSPAN13 (tetraspanin 13)
- TUFT1 (tuftelin 1)
- VWF (von Willebrand factor)
- WIF1 (Wnt inhibitory factor 1)
- YPEL5 (yippee like 5)
- ZNF24 (zinc finger protein 24)

Down-regulated or lower (108):
ABR ACTN1 AKAP12 ALDH1A3 ARHGDIB ASCC3 ASF1B AXL BRCA1 C3 CCN1 CCN2 CCND1 CCNE2 CD44 CEACAM5 CNIH3 CNN3 COA3 COL13A1 COTL1 CST6 CXCL12 DDB2 DKK3
DPYSL2 DST DTL DUSP4 DUSP6 DUT EIF5A ELP1 EMP1 ERLIN1 ETV1 FARP1 FJX1 FOSL1 FXYD5 GALNT3 GATM GINS1 GINS2 GRAMD2B GRIA2 HADH HOXB6 IER3 IFITM3
IGFBP6 IGFBP7 IL17RB ITGBL1 KRT7 KRT81 LAMB3 LAPTM5 LGALS1 LHFPL6 LIG1 MAN1C1 MCM2 MCM3 MCM5 MCM6 MICAL2 MTHFD1 MTMR11 NFKBIA NREP NRP1 NUDCD3 OSBPL3 PALLD
PAM PCLAF PCNA PHLDA1 PHLDA2 PLAU PLS3 PLXNA2 PYCARD RAB31 RAC2 RASA1 RFTN1 SERPINB1 SERPINE1 SLC16A3 SMYD2 SOX9 SPRY2 SPRY4 STEAP3 TFDP1 TGFA TGM2 THBS1
TIMM9 TIPARP TMEM176B TMSB15B TRIM22 WWTR1 ZFP36L1 ZMIZ1
